Organism: Homo sapiens
Source: Enrichr library LINCS L1000 Chem Pert
Set type: genes differentially expressed after treatment with a drug or compound
Resource: https://clue.io/

Up-regulated or higher (104):
- ADAM11 (ADAM metallopeptidase domain 11)
- ADCYAP1 (adenylate cyclase activating polypeptide 1)
- AGK (acylglycerol kinase)
- AGO1 (argonaute RISC component 1)
- ALDOC (aldolase, fructose-bisphosphate C)
- ALPG (alkaline phosphatase, germ cell)
- ANAPC5 (anaphase promoting complex subunit 5)
- AP2S1 (adaptor related protein complex 2 subunit sigma 1)
- ARHGAP33 (Rho GTPase activating protein 33)
- ASMT (acetylserotonin O-methyltransferase)
- ATXN2L (ataxin 2 like)
- AXIN1 (axin 1)
- BMP7 (bone morphogenetic protein 7)
- CAPN10 (calpain 10)
- CASC3 (CASC3 exon junction complex subunit)
- CASP6 (caspase 6)
- CBLL1 (Cbl proto-oncogene like 1)
- CCNA2 (cyclin A2)
- CD3G (CD3 gamma subunit of T-cell receptor complex)
- CD4 (CD4 molecule)
- CDC42EP1 (CDC42 effector protein 1)
- CEBPD (CCAAT enhancer binding protein delta)
- CEP76 (centrosomal protein 76)
- CFH (complement factor H)
- CHRNG (cholinergic receptor nicotinic gamma subunit)
- CLEC4A (C-type lectin domain family 4 member A)
- COMMD4 (COMM domain containing 4)
- CPD (carboxypeptidase D)
- CTF1 (cardiotrophin 1)
- DCAF6 (DDB1 and CUL4 associated factor 6)
- DDR2 (discoidin domain receptor tyrosine kinase 2)
- DHX9 (DExH-box helicase 9)
- DNAH6 (dynein axonemal heavy chain 6)
- DPM2 (dolichyl-phosphate mannosyltransferase subunit 2, regulatory)
- EBNA1BP2 (EBNA1 binding protein 2)
- ENDOU (endonuclease, poly(U) specific)
- ENTREP3 (endosomal transmembrane epsin interactor 3)
- EPHA3 (EPH receptor A3)
- FAM168A (family with sequence similarity 168 member A)
- FBLN1 (fibulin 1)
- FBXL6 (F-box and leucine rich repeat protein 6)
- FBXO9 (F-box protein 9)
- FN1 (fibronectin 1)
- FOXM1 (forkhead box M1)
- GAR1 (GAR1 ribonucleoprotein)
- GCAT (glycine C-acetyltransferase)
- GPD2 (glycerol-3-phosphate dehydrogenase 2)
- GPER1 (G protein-coupled estrogen receptor 1)
- GRIK1 (glutamate ionotropic receptor kainate type subunit 1)
- HBB (hemoglobin subunit beta)
- HK1 (hexokinase 1)
- HSD17B11 (hydroxysteroid 17-beta dehydrogenase 11)
- IFNA14 (interferon alpha 14)
- IFNAR1 (interferon alpha and beta receptor subunit 1)
- IFT81 (intraflagellar transport 81)
- IGHMBP2 (immunoglobulin mu DNA binding protein 2)
- ILK (integrin linked kinase)
- IMPG1 (interphotoreceptor matrix proteoglycan 1)
- INE1 (inactivation escape 1)
- IQGAP1 (IQ motif containing GTPase activating protein 1)
- ITGB3 (integrin subunit beta 3)
- ITGB5 (integrin subunit beta 5)
- ITGBL1 (integrin subunit beta like 1)
- KCNJ5 (potassium inwardly rectifying channel subfamily J member 5)
- KCNK5 (potassium two pore domain channel subfamily K member 5)
- KHDRBS1 (KH RNA binding domain containing, signal transduction associated 1)
- KLHL9 (kelch like family member 9)
- KRT32 (keratin 32)
- LDLRAP1 (low density lipoprotein receptor adaptor protein 1)
- LILRB3 (leukocyte immunoglobulin like receptor B3)
- LOXL1 (lysyl oxidase like 1)
- MFNG (MFNG O-fucosylpeptide 3-beta-N-acetylglucosaminyltransferase)
- NOTCH2 (notch receptor 2)
- NR0B1 (nuclear receptor subfamily 0 group B member 1)
- NR2F6 (nuclear receptor subfamily 2 group F member 6)
- NR3C1 (nuclear receptor subfamily 3 group C member 1)
- NTRK2 (neurotrophic receptor tyrosine kinase 2)
- NUP62 (nucleoporin 62)
- OAZ2 (ornithine decarboxylase antizyme 2)
- OTUB1 (OTU deubiquitinase, ubiquitin aldehyde binding 1)
- PDE4A (phosphodiesterase 4A)
- PI3 (peptidase inhibitor 3)
- PKP3 (plakophilin 3)
- PNLIPRP2 (pancreatic lipase related protein 2 (gene/pseudogene))
- POU4F2 (POU class 4 homeobox 2)
- PPFIBP2 (PPFIB scaffold protein 2)
- PPIA (peptidylprolyl isomerase A)
- PRDM5 (PR/SET domain 5)
- PRPF18 (pre-mRNA processing factor 18)
- PSMA7 (proteasome 20S subunit alpha 7)
- PSMD9 (proteasome 26S subunit, non-ATPase 9)
- PTGES (prostaglandin E synthase)
- PTK2B (protein tyrosine kinase 2 beta)
- PTPN21 (protein tyrosine phosphatase non-receptor type 21)
- RECK (reversion inducing cysteine rich protein with kazal motifs)
- SFN (stratifin)
- SMC1A (structural maintenance of chromosomes 1A)
- SPAG7 (sperm associated antigen 7)
- ST3GAL6 (ST3 beta-galactoside alpha-2,3-sialyltransferase 6)
- STK10 (serine/threonine kinase 10)
- TCF12 (transcription factor 12)
- UBE2C (ubiquitin conjugating enzyme E2 C)
- VEGFB (vascular endothelial growth factor B)
- ZCCHC24 (zinc finger CCHC-type containing 24)

Down-regulated or lower (101):
- ABCG1 (ATP binding cassette subfamily G member 1)
- ABHD2 (abhydrolase domain containing 2, acylglycerol lipase)
- ABLIM1 (actin binding LIM protein 1)
- ACKR4 (atypical chemokine receptor 4)
- ADH5 (alcohol dehydrogenase 5 (class III), chi polypeptide)
- AKR1C1 (aldo-keto reductase family 1 member C1)
- AMOT (angiomotin)
- ANKRD1 (ankyrin repeat domain 1)
- APMAP (adipocyte plasma membrane associated protein)
- APOC2 (apolipoprotein C2)
- APOOL (apolipoprotein O like)
- ATP2B2 (ATPase plasma membrane Ca2+ transporting 2)
- ATP2B3 (ATPase plasma membrane Ca2+ transporting 3)
- ATP6V0E1 (ATPase H+ transporting V0 subunit e1)
- ATXN10 (ataxin 10)
- BCLAF1 (BCL2 associated transcription factor 1)
- BCR (BCR activator of RhoGEF and GTPase)
- BMP2K (BMP2 inducible kinase)
- BRD3OS (BRD3 opposite strand)
- BUB1 (BUB1 mitotic checkpoint serine/threonine kinase)
- BUB1B (BUB1 mitotic checkpoint serine/threonine kinase B)
- C2CD2 (C2 calcium dependent domain containing 2)
- CALM1 (calmodulin 1)
- CALML4 (calmodulin like 4)
- CBFA2T2 (CBFA2/RUNX1 partner transcriptional co-repressor 2)
- CCND2 (cyclin D2)
- CD69 (CD69 molecule)
- CDC40 (cell division cycle 40)
- CDK2 (cyclin dependent kinase 2)
- CDK5RAP3 (CDK5 regulatory subunit associated protein 3)
- CENPC (centromere protein C)
- CFLAR (CASP8 and FADD like apoptosis regulator)
- CHD7 (chromodomain helicase DNA binding protein 7)
- CHL1 (cell adhesion molecule L1 like)
- CIB2 (calcium and integrin binding family member 2)
- CLASP2 (cytoplasmic linker associated protein 2)
- CLUL1 (clusterin like 1)
- COBLL1 (cordon-bleu WH2 repeat protein like 1)
- CREBBP (CREB binding lysine acetyltransferase)
- CRK (CRK proto-oncogene, adaptor protein)
- CRYZL1 (crystallin zeta like 1)
- DDX6 (DEAD-box helicase 6)
- DICER1 (dicer 1, ribonuclease III)
- DNPH1 (2'-deoxynucleoside 5'-phosphate N-hydrolase 1)
- DOK4 (docking protein 4)
- DPY19L2P2 (DPY19L2 pseudogene 2)
- E2F4 (E2F transcription factor 4)
- EED (embryonic ectoderm development)
- EIF2S2 (eukaryotic translation initiation factor 2 subunit beta)
- ELOC (elongin C)
- EML3 (EMAP like 3)
- EPO (erythropoietin)
- EPS8L2 (EPS8 signaling adaptor L2)
- EXT2 (exostosin glycosyltransferase 2)
- FGA (fibrinogen alpha chain)
- FKBP1A (FKBP prolyl isomerase 1A)
- FLNB (filamin B)
- GABRE (gamma-aminobutyric acid type A receptor subunit epsilon)
- GFRA2 (GDNF family receptor alpha 2)
- GRM2 (glutamate metabotropic receptor 2)
- HAUS7 (HAUS augmin like complex subunit 7)
- HDC (histidine decarboxylase)
- HEBP1 (heme binding protein 1)
- HLA-DMA (major histocompatibility complex, class II, DM alpha)
- HLF (HLF transcription factor, PAR bZIP family member)
- HLTF (helicase like transcription factor)
- HOMER2 (homer scaffold protein 2)
- HSPH1 (heat shock protein family H (Hsp110) member 1)
- HTR3A (5-hydroxytryptamine receptor 3A)
- KLHL21 (kelch like family member 21)
- KNOP1 (lysine rich nucleolar protein 1)
- KRT31 (keratin 31)
- LINC01565 (long independently transcribed non-coding RNA 1565)
- LPGAT1 (lysophosphatidylglycerol acyltransferase 1)
- MELK (maternal embryonic leucine zipper kinase)
- MRPS2 (mitochondrial ribosomal protein S2)
- NOP14-AS1 (NOP14 antisense RNA 1)
- NRG1 (neuregulin 1)
- NRIP2 (nuclear receptor interacting protein 2)
- NRIP3 (nuclear receptor interacting protein 3)
- PLSCR2 (phospholipid scramblase 2)
- PYY (peptide YY)
- RAI14 (retinoic acid induced 14)
- REX1BD (required for excision 1-B domain containing)
- RGS2 (regulator of G protein signaling 2)
- RNASEH2A (ribonuclease H2 subunit A)
- RPL39L (ribosomal protein L39 like)
- SDHB (succinate dehydrogenase complex iron sulfur subunit B)
- SH3BP5 (SH3 domain binding protein 5)
- SIKE1 (suppressor of IKBKE 1)
- SLC22A1 (solute carrier family 22 member 1)
- SLC29A1 (solute carrier family 29 member 1 (Augustine blood group))
- SLC38A6 (solute carrier family 38 member 6)
- SPEN (spen family transcriptional repressor)
- SRPK3 (SRSF protein kinase 3)
- TMCO1 (transmembrane and coiled-coil domains 1)
- TMEM109 (transmembrane protein 109)
- XBP1 (X-box binding protein 1)
- XPNPEP2 (X-prolyl aminopeptidase 2)
- ZNF586 (zinc finger protein 586)
- ZNF821 (zinc finger protein 821)

Gene set: CPC003 HA1E 6H-wortmannin-10.0
